Organism: Homo sapiens
Source: Enrichr library LINCS L1000 Chem Pert
Set type: genes differentially expressed after treatment with a drug or compound
Resource: https://clue.io/

Up-regulated or higher (46):
ALDH18A1, PTK2B, TMEM267, FBXL6, ARIH2, CD7, VIPAS39, CENPC, BDH2, FKBP4, GJD2, BCAT2, AGL, CEP57, CPNE3, MAGEB2, EN2, CENPS, ACO2, APOO, CFAP68, ARHGEF6, SSBP2, DAP, CYP3A43,
ITPK1, LDLRAP1, FMO2, ITGA2B, CMPK1, IL16, PLXND1, CACNB1, FN1, NR0B1, HNRNPL, OGFOD2, GINS2, HTR3A, AGXT, CCL17, BAX, HESX1, TRPM3, EPHA3, ZNF329

Down-regulated or lower (59):
- ATRAID (all-trans retinoic acid induced differentiation factor)
- RNH1 (ribonuclease/angiogenin inhibitor 1)
- ALOX5AP (arachidonate 5-lipoxygenase activating protein)
- RREB1 (ras responsive element binding protein 1)
- TCF7 (transcription factor 7)
- CETN2 (centrin 2)
- PCBD1 (pterin-4 alpha-carbinolamine dehydratase 1)
- NPHP4 (nephrocystin 4)
- BID (BH3 interacting domain death agonist)
- AHR (aryl hydrocarbon receptor)
- NOX1 (NADPH oxidase 1)
- IL12A (interleukin 12A)
- ZNF783 (zinc finger protein 783)
- RAB11FIP2 (RAB11 family interacting protein 2)
- ID4 (inhibitor of DNA binding 4)
- ZNF821 (zinc finger protein 821)
- ACOX1 (acyl-CoA oxidase 1)
- ZNHIT2 (zinc finger HIT-type containing 2)
- FBXO9 (F-box protein 9)
- UBE3C (ubiquitin protein ligase E3C)
- KCTD5 (potassium channel tetramerization domain containing 5)
- CTNND1 (catenin delta 1)
- MKNK1 (MAPK interacting serine/threonine kinase 1)
- WASHC3 (WASH complex subunit 3)
- EYA2 (EYA transcriptional coactivator and phosphatase 2)
- CD33 (CD33 molecule)
- IKZF4 (IKAROS family zinc finger 4)
- CREB3L1 (cAMP responsive element binding protein 3 like 1)
- CEP135 (centrosomal protein 135)
- CALHM2 (calcium homeostasis modulator family member 2)
- RAP1GAP (RAP1 GTPase activating protein)
- CASP6 (caspase 6)
- COPS8 (COP9 signalosome subunit 8)
- DCAF11 (DDB1 and CUL4 associated factor 11)
- CD47 (CD47 molecule)
- ZWILCH (zwilch kinetochore protein)
- ATG9A (autophagy related 9A)
- ERG28 (ergosterol biosynthesis 28 homolog)
- LDB3 (LIM domain binding 3)
- KNOP1 (lysine rich nucleolar protein 1)
- PRDM16 (PR/SET domain 16)
- PTMA (prothymosin alpha)
- CCND2 (cyclin D2)
- GABBR2 (gamma-aminobutyric acid type B receptor subunit 2)
- PCMT1 (protein-L-isoaspartate (D-aspartate) O-methyltransferase)
- ZNF83 (zinc finger protein 83)
- LHX1 (LIM homeobox 1)
- ZNHIT6 (zinc finger HIT-type containing 6)
- KCNJ16 (potassium inwardly rectifying channel subfamily J member 16)
- CES2 (carboxylesterase 2)
- FPGS (folylpolyglutamate synthase)
- BCAS3 (BCAS3 microtubule associated cell migration factor)
- ZSCAN2 (zinc finger and SCAN domain containing 2)
- LOX (lysyl oxidase)
- DPY19L2P2 (DPY19L2 pseudogene 2)
- INO80B (INO80 complex subunit B)
- ZNF79 (zinc finger protein 79)
- ZSCAN18 (zinc finger and SCAN domain containing 18)
- RB1 (RB transcriptional corepressor 1)

Gene set: CPC006 NCIH596 6H-parthenolide-10.0
